Organism: Mus musculus
Source: Enrichr library RNAseq Automatic GEO Signatures Mouse
Set type: genes differentially expressed between conditions of a GEO RNA-seq study

Up-regulated or higher (250):
Abca9 Abcc9 Abi3bp Adam19 Adamts12 Adamts2 Adamtsl1 Adcy2 Adgra2 Adgre5 Aebp1 Akt3 Angptl1 Anpep Anxa3 Apaf1 Apba1 Arap3 Arfgap1 Arfgap3 Arhgap20 Arhgap28 Arhgap31 Arhgef40 Arl6ip5
Armcx3 Armcx4 Arsj Asph Axl B3gnt9 B4galt5 Bicc1 Cacna1e Calu Capn2 Cd276 Cd34 Cdc42ep2 Cdk14 Cdkn1c Celf2 Cep170 Cep85 Cercam Chodl Chrd Ckap4 Clec14a Col14a1
Col1a1 Col1a2 Col20a1 Col3a1 Col5a1 Col5a2 Col6a1 Col6a3 Colec12 Colgalt1 Cpz Csgalnact2 Ctsk Dact1 Dcbld2 Dchs1 Dcn Ddah1 Ddc Ddr2 Dennd2a Dlc1 Dock10 Dock5 Dpysl3
Dsc2 Eeig2 Egflam Eif2ak3 Epb41l2 Ergic1 Esyt1 Fam114a1 Fam171b Fat4 Fbn1 Fbn2 Fermt2 Fibin Filip1 Fkbp10 Fkbp14 Fkbp9 Fn1 Fndc3b Ftl1 Galns Galnt16 Gask1b Gfra1
Glt8d2 Gns Golga3 Gria1 Heg1 Dap Igdcc4 Igf2 Igfbp5 Igsf10 Igtp Ikbip Inpp5d Iqgap2 Islr Itga11 Itga5 Itga7 Itga9 Itgb3 Itm2a Itpr1 Itpripl2 Jcad Jdp2
Elk3 Kctd12 Kdelr3 Kif21b Klf14 Krt8 Lama4 Large1 Ldb2 Lgi4 Lhfpl2 Lipa Lman1 Lox Loxl2 Lpar1 Lrrc17 Lrrn4cl Ltbp2 Lum Maged1 Maged2 Map1b Mapre2 Meis1
Mmp16 Mrc2 Mxra8 Myadm Myh10 Myof Nav1 Nhsl2 Nrp1 Nucb1 Ogn Osmr P3h1 P3h3 P4ha1 P4ha2 Pamr1 Pde8a Pdgfra Pdgfrb Pdgfrl Pdpn Peg3 Pgm5 Plod1
Plpp3 Plpp5 Pofut2 Prex1 Prickle1 Pkd2 Ptgis Pxdn Pmp22 Pycr1 Rab11fip5 Rac2 Rapgef2 Rcn3 Reck Rgl1 Rhoj Rassf4 Ror2 Rsad2 Ryr3 S100a13 S1pr3 Samd4 Scara3
Sdk1 Sec16b Sec23a Sec24d Selenom Sema3c Serpinb1a Serpinh1 Slc16a2 Slc39a13 Slc52a3 Slc7a8 Slit3 Sorcs2 Sparc Spata13 St3gal2 Stard9 Stmn4 Sulf1 Svep1 Syt13 Sytl2 Tcaf1 Tek
Tenm3 Tgfb1i1 Thbd Thbs2 Thsd4 Thsd7a Tlr5 Tpsb2 Tpst1 Tram2 Trio Tubb6 Uaca Ube2l6 Usp29 Vcam1 Vkorc1 Vwa5a Wfs1 Zcchc24 Zeb1 Zfp521 Zfp9 Zim1 Zyx

Down-regulated or lower (250):
4930438A08Rik, Abhd5, Abtb3, Acad9, Ackr4, Actn4, Acvr1b, Adgrg1, Ago1, Ajuba, Ak2, Aldh1a7, Aldoc, Alox12, Apoc1, Aqp3, Arhgap24, Arhgef19, Art4, Asb13, Bnc1, Atoh1, Atox1, Atp6v1b1, Bbox1,
BC016579, Bcl11a, Bcl11b, Bcl7a, Bdh1, Ca13, Calm5, Capns2, Cbx2, Ccer2, Cd24a, Cd59b, Cd9, Cdca7l, Cdh3, Cebpa, Celsr1, Celsr2, Chdh, Chga, Chit1, Ckmt1, Clca3a2, Cldn8, Col17a1,
Cpsf4l, Cracdl, Ctdspl, Cwh43, Cxadr, Cyp2s1, D930048N14Rik, Dapl1, Dbi, Dgcr6, Dgka, Dhcr24, Dll1, Gpt, Dsc3, Dtx2, Echdc1, Edar, Efna1, Ell3, Emp2, Epcam, Etv3, F3, Fat2,
Fermt1, Flg, Fgfr2, Fgfr3, Flg2, Flrt3, Foxi3, Frem2, Fut1, Fxyd3, Gata3un, Gcat, Gja1, Gjb3, Gjb5, Gli1, Gli2, Glo1, Gm45062, Grhl2, Gtf2ird1, H60c, Hacd3, Has3, Hmga1,
Hoxa1, Hoxa7, Hsd17b12, Ifnlr1, Igsf9, Il17rb, Il17re, Il1rn, Il20rb, Il34, Iqank1, Irx2, Irx4, Isoc1, Itga3, Itgb4, Itpr3, Jag2, Kctd15, Klrg2, Kmt5a, Kremen2, Krt1, Krt14, Kyat1,
Lama3, Lama5, Lamb3, Lamc2, Lamc3, Lef1, Lgals7, Lgr6, Lmo1, Lpar2, Lrp4, Mab21l3, Macroh2a1, Mapkapk3, Mark2, Mblac2, Mcc, Mfsd2a, Mvk, Mycl, Net1, Nhlh1, Npc1l1, Npl, Nsun2,
Ormdl2, Paqr5, Parl, Pdgfa, Phgdh, Pinlyp, Pitpnm3, Plekha7, Plxnb1, Pou3f1, Pou4f3, Ppa1, Prag1, Pramel13, Prickle3, Psat1, Ptch1, Ptch2, Pus7, Rab27a, Rangap1, Rarg, Rassf10, Rbbp8, Rcc2,
Reep6, Rnase1, Rnf43, Robo1, Rxra, Sack1c, Sack1f, Sack1g, Sbk1, Scube1, Sdc1, Tdh, Sec14l2, Sema3f, Sema4b, Sema4g, Serpinb12, Serpinb3a, Serpinb5, Sh3bp1, Sh3rf2, Shh, Shtn1, Sinhcaf, Skint10,
Skint5, Skp1, Slc16a13, Slc22a4, Slc26a7, Slc7a1, Sltm, Smox, Sostdc1, Sox4, Sphk1, Sqle, Stard10, Stfa1, Stfa2, Stfa3, Stk26, Sult5a1, Tbc1d22b, Tecr, Tenm2, Tesc, Tfap2a, Tfap2b, Tfap2c,
Tfap2e, Tfap4, Tgm3, Tmem177, Tmprss4, Tmt1a, Tnk1, Tns4, Trim62, Trp63, Trp73, Trpv4, Tspear, Uck2, Ugt3a2, Vangl2, Vwa2, Wnk4, Wnt10b, Wnt6, Zbtb7b, Zfp385a, Zfp692, Znrf2, Znrf3

Gene list: Determination Nir Noc2L Epidermis GSE102277 1
Study: GSE102277
